Irinotecan_MIA PaCa-2
Homo sapiens, Harmonizome dataset Tahoe Therapeutics Tahoe 100M Perturbation Atlas

Irinotecan perturbation in MIA PaCa-2 cell line (Tahoe Therapeutics)

Set type: drug perturbation
Association: gene-drug perturbation associations by differential expression of gene following drug perturbation
Measurement: gene expression by RNA-seq

Increased expression (100):
- FTL (ferritin light chain)
- RPL31 (ribosomal protein L31)
- IMMP2L (inner mitochondrial membrane peptidase subunit 2)
- RPL37A (ribosomal protein L37a)
- MT2A (metallothionein 2A)
- RPL35A (ribosomal protein L35a)
- ZDHHC14 (zDHHC palmitoyltransferase 14)
- GNGT1 (G protein subunit gamma transducin 1)
- HLA-A (major histocompatibility complex, class I, A)
- RPS12 (ribosomal protein S12)
- RPL28 (ribosomal protein L28)
- ENO2 (enolase 2)
- EEF1A1 (eukaryotic translation elongation factor 1 alpha 1)
- BIRC3 (baculoviral IAP repeat containing 3)
- RPS23 (ribosomal protein S23)
- RPS17 (ribosomal protein S17)
- SYNE2 (spectrin repeat containing nuclear envelope protein 2)
- RPS29 (ribosomal protein S29)
- RPS13 (ribosomal protein S13)
- POLA1 (DNA polymerase alpha 1, catalytic subunit)
- RPS10 (ribosomal protein S10)
- KMT2E (lysine methyltransferase 2E (inactive))
- ESYT2 (extended synaptotagmin 2)
- HDAC9 (histone deacetylase 9)
- RPL9 (ribosomal protein L9)
- CMIP (c-Maf inducing protein)
- RPLP2 (ribosomal protein lateral stalk subunit P2)
- BRD2 (bromodomain containing 2)
- PCBP2 (poly(rC) binding protein 2)
- BCAR3 (BCAR3 adaptor protein, NSP family member)
- PDE8A (phosphodiesterase 8A)
- ZSWIM6 (zinc finger SWIM-type containing 6)
- SPIDR (scaffold protein involved in DNA repair)
- PRKCE (protein kinase C epsilon)
- B2M (beta-2-microglobulin)
- SLCO4A1 (solute carrier organic anion transporter family member 4A1)
- RPS19 (ribosomal protein S19)
- HELLS (helicase, lymphoid specific)
- RPS6 (ribosomal protein S6)
- FTO (FTO alpha-ketoglutarate dependent dioxygenase)
- SIK3 (SIK family kinase 3)
- INTS6 (integrator complex subunit 6)
- IGF2BP3 (insulin like growth factor 2 mRNA binding protein 3)
- AEBP2 (AE binding protein 2)
- HSPA8 (heat shock protein family A (Hsp70) member 8)
- RCOR1 (REST corepressor 1)
- CFLAR (CASP8 and FADD like apoptosis regulator)
- WNK1 (WNK lysine deficient protein kinase 1)
- TTC17 (tetratricopeptide repeat domain 17)
- KMT2C (lysine methyltransferase 2C)
- PTK2 (protein tyrosine kinase 2)
- MGAT5 (alpha-1,6-mannosylglycoprotein 6-beta-N-acetylglucosaminyltransferase)
- SPTAN1 (spectrin alpha, non-erythrocytic 1)
- CTBP2 (C-terminal binding protein 2)
- HIVEP2 (HIVEP zinc finger 2)
- CEP128 (centrosomal protein 128)
- SDC4 (syndecan 4)
- RPL23 (ribosomal protein L23)
- ZC3HAV1 (zinc finger CCCH-type containing, antiviral 1)
- CAPRIN2 (caprin family member 2)
- MBNL1 (muscleblind like splicing regulator 1)
- NCAPG2 (non-SMC condensin II complex subunit G2)
- GIGYF2 (GRB10 interacting GYF protein 2)
- IQCJ-SCHIP1 (IQCJ-SCHIP1 readthrough)
- FARS2 (phenylalanyl-tRNA synthetase 2, mitochondrial)
- PMEPA1 (prostate transmembrane protein, androgen induced 1)
- ATP2B4 (ATPase plasma membrane Ca2+ transporting 4)
- DOCK1 (dedicator of cytokinesis 1)
- RPL7A (ribosomal protein L7a)
- FOSB (FosB proto-oncogene, AP-1 transcription factor subunit)
- UBE4B (ubiquitination factor E4B)
- EXOC6B (exocyst complex component 6B)
- ZNF638 (zinc finger protein 638)
- PPP6R3 (protein phosphatase 6 regulatory subunit 3)
- GLS2 (glutaminase 2)
- ANKFY1 (ankyrin repeat and FYVE domain containing 1)
- TIMP2 (TIMP metallopeptidase inhibitor 2)
- CEP192 (centrosomal protein 192)
- SDK1 (sidekick cell adhesion molecule 1)
- RPS25 (ribosomal protein S25)
- PPP1R12B (protein phosphatase 1 regulatory subunit 12B)
- FANCL (FA complementation group L)
- PRIM2 (DNA primase subunit 2)
- NEDD4L (NEDD4 like E3 ubiquitin protein ligase)
- ACAP2 (ArfGAP with coiled-coil, ankyrin repeat and PH domains 2)
- NFKB1 (nuclear factor kappa B subunit 1)
- ATP1B3 (ATPase Na+/K+ transporting subunit beta 3)
- RPL11 (ribosomal protein L11)
- APLP2 (amyloid beta precursor like protein 2)
- LUC7L3 (LUC7 like 3 pre-mRNA splicing factor)
- HIVEP3 (HIVEP zinc finger 3)
- ABTB2 (ankyrin repeat and BTB domain containing 2)
- TPM3 (tropomyosin 3)
- WDPCP (WD repeat containing planar cell polarity effector)
- SRPK2 (SRSF protein kinase 2)
- SMYD3 (SET and MYND domain containing 3)
- ZCCHC7 (zinc finger CCHC-type containing 7)
- BRWD1 (bromodomain and WD repeat domain containing 1)
- ECPAS (Ecm29 proteasome adaptor and scaffold)
- MED13L (mediator complex subunit 13L)

Decreased expression (100):
VIM HSPA5 SCD SLC38A2 TMSB4X GAPDH CANX ERRFI1 HSP90B1 RAI1 TM4SF1 IL1RAPL1 SLC4A7 ITGB1 SRGAP1 NFAT5 TXNRD1 CD44 SEMA3A RASSF8 ERO1A ACTG1 LOC112694756 TMEM123 ZMYND8
AHNAK HDLBP SRGN EHBP1 PGK1 WARS1 ZFP36L1 ARHGAP5 LDHA LRRFIP1 EEF2 STAT1 ANXA1 ENO1 LMAN1 FBXO11 ZNF217 VCL NR2F1 GNB1 SRRM2 UAP1 CAPN2 AFF4 TSC22D1
EREG RAB27B GPRC5A CAVIN1 PHLDA1 TPM4 EFNA5 SLC25A36 EPHA4 EGR1 PDE10A HSP90AB1 KDM3A EZR DOCK11 GNPDA1 RIGI COL5A2 TMEM41B SEMA3C IFI6 PTPRF CADM2 TUBB RGS4
GARS1 SCAF11 PRRC2B GPAT3 FLNB BZW1 SLC38A1 PABPC1 KHDRBS1 KPNB1 DLG1 KLF6 CSDE1 CFAP299 GCLM RASAL2 PHF3 HIF1A MYL12A MINDY2 ACTR2 SERBP1 CCDC47 PLK2 SYNCRIP
